Organism: Homo sapiens
Source: Harmonizome dataset Tahoe Therapeutics Tahoe 100M Perturbation Atlas
Set type: drug perturbation
Association: gene-drug perturbation associations by differential expression of gene following drug perturbation
Measurement: gene expression by RNA-seq

Increased expression (100):
LOX, AKAP12, STC1, NDRG1, TMSB10, ENO1, GOLGA4, HDLBP, IGFBP3, FAM20C, MT2A, TTC3, B2M, RPS12, RPL23, RACK1, ANGPTL4, RPL3, LRRC49, BNIP3L, LDHA, EEF2, GOLGA3, AHNAK, PPP1R15A,
RPS3, RPL4, AKAP9, CSDE1, RPL18, RPS17, RPL11, SON, KCNMA1, PTPRF, ARHGEF10, FAM114A1, RPS19, ELP2, THBS1, IARS1, EEA1, H1-0, DDIT3, RPL26, ERRFI1, SEPTIN2, SCFD2, KCNQ5, LIMCH1,
TPI1, SLC6A6, APOLD1, ZFP36L1, ADM, MLPH, MYO9A, LMAN1, PGK1, PLIN2, SEPTIN9, RPL36, TARS1, CANX, CHFR, ZNF146, SRP54, MON2, RPL31, HERPUD1, CEMIP, FBN1, RAI1, ARHGAP35, ZMIZ1,
SRRM2, ALDH1A3, LARS1, P4HB, TLN1, SERPINB1, SEL1L, MRPS6, GARS1, MARS1, HLA-A, CEP250, USO1, IBTK, RPS27, GALK2, PHLDB2, ZCCHC7, COPA, PLEC, NFE2L1, ANKLE2, NSUN6, TMED3, FAM177A1

Decreased expression (100):
- GAPDH (glyceraldehyde-3-phosphate dehydrogenase)
- FNDC3B (fibronectin type III domain containing 3B)
- NAMPT (nicotinamide phosphoribosyltransferase)
- SDK1 (sidekick cell adhesion molecule 1)
- PDE4D (phosphodiesterase 4D)
- PTPN12 (protein tyrosine phosphatase non-receptor type 12)
- GLCCI1 (glucocorticoid induced 1)
- CAMK1D (calcium/calmodulin dependent protein kinase ID)
- CD55 (CD55 molecule (Cromer blood group))
- AGAP1 (ArfGAP with GTPase domain, ankyrin repeat and PH domain 1)
- RICTOR (RPTOR independent companion of MTOR complex 2)
- ELL2 (elongation factor for RNA polymerase II 2)
- EFNA5 (ephrin A5)
- KDM2A (lysine demethylase 2A)
- NRG1 (neuregulin 1)
- PTK2 (protein tyrosine kinase 2)
- NRP1 (neuropilin 1)
- USP34 (ubiquitin specific peptidase 34)
- DPYD (dihydropyrimidine dehydrogenase)
- OSMR (oncostatin M receptor)
- PITPNC1 (phosphatidylinositol transfer protein cytoplasmic 1)
- EDIL3 (EGF like and discoidin domains 3)
- MAP4K4 (mitogen-activated protein kinase kinase kinase kinase 4)
- RAP1B (RAP1B, member of RAS oncogene family)
- AKAP13 (A-kinase anchoring protein 13)
- PARD3 (par-3 family cell polarity regulator)
- HIF1A (hypoxia inducible factor 1 subunit alpha)
- KYNU (kynureninase)
- GRB10 (growth factor receptor bound protein 10)
- TANC2 (tetratricopeptide repeat, ankyrin repeat and coiled-coil containing 2)
- SIPA1L1 (signal induced proliferation associated 1 like 1)
- IMMP2L (inner mitochondrial membrane peptidase subunit 2)
- UBE2E2 (ubiquitin conjugating enzyme E2 E2)
- CDH13 (cadherin 13)
- SIK3 (SIK family kinase 3)
- FTH1 (ferritin heavy chain 1)
- NUMB (NUMB endocytic adaptor protein)
- SERPINE2 (serpin family E member 2)
- ABCA1 (ATP binding cassette subfamily A member 1)
- VRK2 (VRK serine/threonine kinase 2)
- ITGB1 (integrin subunit beta 1)
- PNPT1 (polyribonucleotide nucleotidyltransferase 1)
- GPC6 (glypican 6)
- CD44 (CD44 molecule (IN blood group))
- ITGAV (integrin subunit alpha V)
- SRGAP1 (SLIT-ROBO Rho GTPase activating protein 1)
- CLMP (CXADR like cell adhesion molecule)
- MTSS1 (MTSS I-BAR domain containing 1)
- APBB2 (amyloid beta precursor protein binding family B member 2)
- GPRC5A (G protein-coupled receptor class C group 5 member A)
- LRRFIP1 (LRR binding FLII interacting protein 1)
- NHS (NHS actin remodeling regulator)
- FBXO11 (F-box protein 11)
- SNX9 (sorting nexin 9)
- PDLIM5 (PDZ and LIM domain 5)
- EPS8 (EGFR pathway substrate 8, signaling adaptor)
- NFAT5 (nuclear factor of activated T cells 5)
- DNAJC1 (DnaJ heat shock protein family (Hsp40) member C1)
- RPS6KA3 (ribosomal protein S6 kinase A3)
- SREBF2 (sterol regulatory element binding transcription factor 2)
- PABPC1 (poly(A) binding protein cytoplasmic 1)
- ATXN1 (ataxin 1)
- JMJD1C (jumonji domain containing 1C)
- PHLDA1 (pleckstrin homology like domain family A member 1)
- SMAD3 (SMAD family member 3)
- TMEM165 (transmembrane protein 165)
- ETV6 (ETS variant transcription factor 6)
- CDH2 (cadherin 2)
- PELI1 (pellino E3 ubiquitin protein ligase 1)
- PCNX1 (pecanex 1)
- PRKCA (protein kinase C alpha)
- RB1CC1 (RB1 inducible coiled-coil 1)
- DTNA (dystrobrevin alpha)
- RBPJ (recombination signal binding protein for immunoglobulin kappa J region)
- CDK14 (cyclin dependent kinase 14)
- RBM39 (RNA binding motif protein 39)
- BMERB1 (bMERB domain containing 1)
- SERPINE1 (serpin family E member 1)
- HMGA2 (high mobility group AT-hook 2)
- RPS21 (ribosomal protein S21)
- ARID4B (AT-rich interaction domain 4B)
- NR3C1 (nuclear receptor subfamily 3 group C member 1)
- TEAD1 (TEA domain transcription factor 1)
- UBE2H (ubiquitin conjugating enzyme E2 H)
- BMPR2 (bone morphogenetic protein receptor type 2)
- ANTXR2 (ANTXR cell adhesion molecule 2)
- NPC1 (NPC intracellular cholesterol transporter 1)
- RAB27B (RAB27B, member RAS oncogene family)
- STAT1 (signal transducer and activator of transcription 1)
- KTN1 (kinectin 1)
- PDK3 (pyruvate dehydrogenase kinase 3)
- ZFAND3 (zinc finger AN1-type containing 3)
- ASPH (aspartate beta-hydroxylase)
- EXT1 (exostosin glycosyltransferase 1)
- LTBP1 (latent transforming growth factor beta binding protein 1)
- FUT8 (fucosyltransferase 8)
- MAGI2 (membrane associated guanylate kinase, WW and PDZ domain containing 2)
- NCOA7 (nuclear receptor coactivator 7)
- MED13L (mediator complex subunit 13L)
- SPRED2 (sprouty related EVH1 domain containing 2)

Gene set: Diammonium Glycyrrhizinate_NCI-H1792
Diammonium Glycyrrhizinate perturbation in NCI-H1792 cell line (Tahoe Therapeutics)
